CRCGN015_MCF10A.TP53.M_24H:J07
Homo sapiens, Harmonizome dataset Carcinogenome Chemical Perturbation Carcinogenicity Signatures

ethinyl estradiol 99.3 um perturbation at 24 h in MCF10A.TP53.M (Carcinogenome)

Set type: small molecule perturbation
Association: gene-small molecule perturbation associations by differential expression of gene following small molecule perturbation
Measurement: gene expression by L1000 assay

Increased expression (1000):
SNAP25, LGMN, ISOC1, PCSK1, SLC5A6, GATA3, HOXA5, MKNK1, SNAP91, SCG2, GABRA1, KCNJ6, SCG3, DGKG, RRH, PCSK2, SLC24A4, CARTPT, PIK3C3, TMC7, NMBR, VAPB, NRCAM, LGI1, CD28,
RAB27A, ATP1B2, FCGR1A, PI15, SLC18A1, SLCO1C1, SLC5A4, DHDDS, CASP10, SYN1, SLC12A5, KCNQ3, PTPRN2, FPGT-TNNI3K, ATP6V1G2, PACSIN3, GJA4, SP4, CPED1, OR7A5, CTAGE1, HLA-DMB, IL22, TAAR2, ZNF280A,
WRNIP1, SLC5A7, PPP4R4, SEMA3G, LCP2, SEZ6L, DNAJA4, TEX15, GABRB2, NEUROD2, TBPL1, KCNA3, KCNJ10, PRDM5, PREB, CASQ2, BRS3, ADAM21, GABBR2, RYR3, CACNB2, SYT13, CAMK4, AMOT, IFFO1,
AGR2, ANKRD34C, DNMT3L, TRMT9B, MAPK10, RASA4B, SLC8A2, IFNA10, HRH4, ADRB3, AGO1, PKDREJ, UNC5C, CLEC4E, ADPRH, OR7E24, ERN1, BMPR1B, ZFP91, LY6G5C, KRT35, SEMA6D, RASSF8, LEFTY2, LAIR1,
FGFR4, CYP19A1, LOC102723713, NELL1, GLRA2, FRS2, NOVA1, OR1E2, PCDHB1, RGSL1, KCNJ9, OLAH, PEX5L, KCNA5, LUM, RGS7, SCN7A, TNFRSF8, GABRG2, SLC17A7, SV2B, GJD2, GRM6, SSPN, CDH18,
FAM124B, MGAT4A, NRIP1, SHPK, SCGN, ADAM30, TESPA1, OPRM1, MERTK, PURG, GTPBP8, RPH3A, IGSF1, MAGEA8, KCNH1, HTN1, KCNJ3, OR1G1, TIMP4, POPDC2, HTR1E, CX3CR1, MINAR1, GAL3ST4, IFNA7,
KLHL4, GML, FAM184A, SIX6, AGRP, CRISP1, LGR5, ADCYAP1R1, SRPX2, DYNC1I1, SLC6A5, KCND1, HYAL4, STAT5A, MCF2L2, POU4F2, GDPD2, AP4E1, CDH20, HTN3, NOS1AP, TLR4, ELOVL2, SLC2A14, IL26,
LINS1, MMP27, GFPT2, ELSPBP1, KIAA1549L, ARHGEF6, RET, PPP1R17, ZNF507, HOXA2, GABRA6, IQSEC3, C5, MAP3K19, CALCB, PCDHGA8, CHRNB3, CTNNA2, LAIR2, GPR52, DIAPH3, PRDM13, COL1A2, RERGL, SPAM1,
AGAP1, CA8, GNG4, KCNMB1, ADCYAP1, TAS2R8, SSX3, APOL5, RFPL3, BCL2, IFNA16, LGALS13, ADAM7, NIPSNAP3B, COLEC10, MARCHF3, SCD5, GDAP1, ZNF343, ZIC3, LAG3, COL5A3, KDM7A, PTCH2, METTL16,
ADAMTS6, LONRF3, EPCIP, IL17F, NOSIP, KCNC1, GAN, TFDP3, COLGALT2, ELAVL2, STAT5B, GP6, TMLHE, PLA2G5, FCGBP, PLXDC1, XCR1, SIRPB1, GRIA1, TAS2R4, DCLK1, KCNA2, MYH15, KDM3A, STON1-GTF2A1L,
CRYBA1, OPN1SW, KALRN, TAS2R13, GHSR, GPR85, EDDM3A, EDDM3B, OR7A17, LMCD1, GPR37, ASB4, ASPHD1, DLG5, APLNR, ABCD2, NOX3, CHRNA9, CFAP68, FEV, GPATCH2L, CNKSR2, NPY2R, SLCO5A1, PADI2,
OR52A1, IFNW1, TNFSF8, SLC2A9, ASTN1, DNMT3B, STXBP5L, IFNA13, CER1, ACSS3, GDF10, PCDHGA10, MS4A5, GP5, STMN2, SLC35B1, IL5RA, FRRS1L, SLC14A2, IL2, CD33, ZIM2, IL1RAPL2, ABI3BP, IFNA2,
SPOCK3, DPPA4, UTS2, ANKS1B, KLHL29, BTNL2, SLC17A6, CCL16, CBLN1, GPX5, ELK4, AFF4, ZNF442, ZNF154, MGAM2, UBASH3A, ATL2, SLITRK3, KCNE1, CADM3, IAPP, MEPE, SBSPON, KCNV1, PHKA1,
LRP1B, KCNB1, MTMR7, NYX, LUZP2, ALDH1A1, NRXN3, RAP1A, MYEF2, ZNF780A, ZKSCAN8, CETN1, TRPA1, TMOD2, ITGA7, SSTR1, SCAI, GREB1L, CCDC177, LALBA, CNTNAP3B, HS3ST3B1, ZNF460, MYT1L, GUCY2F,
BRINP1, RUNDC3A, OLFML3, NSG2, PDE1C, BEX2, GPD1, AKT2, LUZP4, EBF2, TRMT2B, ARHGAP26, TDRKH, ZNF510, GAD2, GFM1, ATP1A2, SRC, TOR1A, HLA-DMA, TRIM49D2, CLCA1, GRAP2, TAS2R3, SLC30A3,
HPSE2, TRIM49B, ABCG2, LILRA1, GPR3, STAC, PCDHGB5, OR1D4, GNG3, CDY1, CASP5, IL9, EFCAB14, CTNNBIP1, DHRS9, SULT4A1, SPO11, CARD8, TREM2, CHGB, HCRTR1, MC2R, MYO16, EPB41L5, NEUROD6,
THRB, FSHR, IFNB1, ENPP1, TAS2R16, CYLC2, FOS, ADGRB3, IFNA21, TRPV1, RIPPLY3, MROH9, CD300C, NRIP3, TENM1, ACSBG2, C3AR1, CZIB, GRM1, KCNA1, KRT38, CCDC7, RAB15, GNAO1, PDLIM3,
FRK, PARM1, COL3A1, ADAM23, GLRA1, UNC13A, BNC2, GOLGA6B, NXPE3, OR2W1, IL21, ST8SIA4, AGTR2, SLC8A1, CHRM2, OR2F2, CTNNA3, SLC25A30, IFNA5, CYBB, ADRA1D, LIM2, KRT85, TSHB, GIMAP5,
PARP11, JAK2, SIDT1, EYA3, TBXAS1, SLC35G2, MAGEB4, KIAA0319, EPPIN, KCNAB3, USH2A, ASCL3, KRTAP2-3, EPS8L3, CCDC121, ADAM18, SPRYD7, NR2E1, SLC2A3, OR1A1, SPINK4, PLSCR2, NCAM1, OR1A2, ADORA3,
NPAP1, DCAF4, NKX6-1, VSNL1, ZNF286A, ST8SIA3, NALF2, SOX14, SH3GL2, GPC3, ZNF287, PPP1R3A, VAMP5, NME8, OR7C2, B3GALT5, ELAVL4, KPLCE, KLHL11, ACTG2, CD248, CD101, FGF14, COL19A1, CTXND1,
HESX1, SIGLEC6, STARD13, JAKMIP2, PAX4, CAMK1G, MC3R, GABRQ, LGI2, SLC15A2, ZNF157, OR2J2, PRAMEF26, NOPCHAP1, PRAMEF10, CHST5, CNTN5, SRF, PLN, USP29, LGALS9C, DMD, SPDEF, MATN3, ZCCHC4,
SLC4A8, BCO1, ADAM20, SPATA6L, CACNA2D1, GRM5, LIN28A, NPY4R2, VPS50, SYP, CALY, TLR1, PPP1R12B, DISC1, TAS2R9, ERCC4, SCN10A, EEF1AKMT4-ECE2, TAAR5, NSUN7, AIRE, MS4A6A, ODAD2, SCN4A, AGBL3,
OR2J3, CACNA1H, SLC30A10, SSUH2, RFX4, DPP6, CACNG2, PMFBP1, MGP, IL4, ALK, GRIK3, ZC3H13, MYOZ2, GPR15, ATF7, ANXA13, KCNA4, ARHGAP15, GYG2, ELAPOR1, DCHS2, MOG, CRHR2, OR7C1,
FPR3, STXBP6, ATP1B4, SLC22A13, GPA33, LCT, GPR75, ST3GAL5, TRPC6, PLA2G3, CRYGA, ZFR2, FYB1, NPPB, GIMAP4, FAM13C, CASP9, FZD4, SV2C, TRPV5, NANOG, CLSTN2, LARS1, ZNF140, ENTPD6,
BRINP2, ART3, F2RL2, CDH10, FAM20B, SLC27A3, IFNA8, TACR3, MC5R, LILRA5, ZNF552, MBNL3, RARRES1, FAABTP, NUP133, TMEM101, SLC39A9, MAGI2, PRH1-TAS2R14, MFNG, NR4A1, LYN, B4GALT6, TUBAL3, WNT8B,
OR1F1, KCTD14, GPR22, OR2B6, KCNJ14, GABRA4, EDA, SNTG2, GNRHR, HTR1A, CETN3, WNT2, TMEM143, DFFB, FSCN3, ADGRG2, RNF17, MANEA, PLA2G2A, RASGRF1, RAVER2, CIDEA, TM6SF1, BET1L, PRKG2,
PFKFB1, HTR2A, CYLC1, GTPBP10, CCDC82, NR4A3, CACNG1, ENO2, CT55, SIGLEC7, ATP2C1, LOC100996750, OR12D3, DEFA5, LOC102724652, SHANK1, NEFL, GPR35, TRIM9, SMR3A, ARHGEF38, ATP8B4, LRCH1, DDX25, LPAR6,
ARK2N, MGAT4C, TRPM3, VSIG4, POU3F2, ITGB1, GHRHR, GLDC, USP27X, NR3C2, TMEM151B, GRIN2B, SLC22A3, NRXN1, OR1D2, HYDIN, ATG10, VPS13C, GRM7, DOK2, SH2D1A, RAD21L1, PTPRD, SUV39H2, ZNF234,
IKZF3, ULK2, ABCB1, SNCB, ANKRD44, MMP26, JAK3, HCRT, ARID3B, MXRA5, MYH1, ITIH5, CAMK2N1, MAGEC3, CD1D, ODF1, ZNF549, FOXH1, ERBB4, KIF5A, PLEKHG5, H2BC11, IHH, CNTN1, ASB7,
LHCGR, PPEF2, APOA2, CABP5, KCNIP1, ETV3, PRSS23, NEUROD4, LMOD1, CCDC144A, ADAM22, PRDM9, PCDHA3, CD300A, GABRA5, LATS1, CNTLN, GSTT4, HS3ST2, ZNF480, GLRA3, HSPB6, RALYL, ARRB1, BIN2,
FRMD1, ACSL6, MTUS2, ZPBP, CARD9, GPR132, GRM3, OR2H1, TBR1, BATF3, TEP1, SPICE1, CASS4, DAO, GPR63, UGT2A1, CD5, ELAC1, HMGN2, A2M, ASIC2, CNGB3, PDE3B, MMP25, COL15A1,
FGF22, XIAP, RYR2, FAM135A, VWA5A, CRYBB1, EDA2R, CHRM5, SPTBN5, PPP1R2C, FPR2, IKZF2, SCN1A, CIITA, NRN1, OR10J1, HBZ, MLEC, UGGT1, MRPS18C, CST8, PCDHB3, MCF2, EFHC2, APOL6,
MAGIX, TNFRSF10D, NFKBIE, OR11A1, RLBP1, AIPL1, ICAM2, PDIA6, NPAS3, ADCY2, FOXE3, RFPL1, RBFOX1, PLP1, NALF1, ACSBG1, SALL2, ROS1, PCDHB11, CPLX2, ADAMTS5, HEY2, PCSK5, LOC107985101, ABCC9,
KRT37, STX17, BTNL8, SIRPG, PPP1R9A, TMEM156, HOXA4, GPR32, GRIA4, CLEC7A, RXFP3, ZBTB38, PRKCQ, ADAP2, CCDC33, GARRE1, CD226, FGF4, PTPRJ, RPE65, INSM1, EXOC6B, OBSCN, NR1I2, SLCO1A2,
TIGD6, TNMD, MORC1, SLCO2B1, SMIM41, CD84, MYOC, LMO3, ZNF74, TCEAL2, TAGLN3, ETV6, GPR37L1, RGS17, SYNPO2, MAP2K4, AMT, SNRPB2, SEZ6L2, GPR107, CCR1, MED18, FGF1, HIGD1B, RFPL2,
GSTCD, CRYBA2, RAPGEF1, NRL, TRAM2, CNMD, OR1E1, PLEKHA8, MEOX2, OR2B2, FOXD2, ZNF613, GCM1, CALM3, THAP9, UNC93A, NOTCH4, OVGP1, PTPRN, ZNF674, TLR7, POU1F1, FAM204A, PGR, AKAP6,
PRKAB2, FABP7, RSU1, SLC9A3, HTR1B, ZBTB25, ARID3A, FGF12, AKAP5, ALX4, EDIL3, DNAH2, HOXD11, CCR2, MYLK, CLCN5, P2RY4, PSRC1, WNT2B, GNAQ, PRR14L, CIBAR1, ADPRM, NLGN3, GPR25,
MSR1, RIC3, FGF16, ABCG4, FHL5, GRIN2A, VN1R1, NKX2-2, CFAP73, COL6A3, HUNK, GIMAP6, DTNB, TSBP1, OR3A3, SCRT1, NTSR2, SPINT4, CSN1S1, DEFB126, KIF1B, SSX4B, SEC14L5, CD40LG, PLA2R1,
ZNF385D, ACTL6B, CA5A, TEX13B, FCGRT, CCL8, NEU3, TMEM120B, ZNF391, CCKBR, TMEM223, PACC1, CCDC102B, B3GALT1, NEURL1, CRYZ, TAF13, RNASE4, TRHR, GJA9, CATSPER2, CASQ1, NAV2, KLHDC8A, ASMT,
AAK1, MS4A4A, TRPC5, TPMT, PHAF1, RPL3L, TEX12, DNAH17, AIF1, MAGEB3, SPATA31C1, SPACA1, TPM4, SIGLEC5, RAD51B, LCOR, MYF6, EN2, SYNJ1, ZNF471, TAF1B, UPK3A, POU4F1, ENOSF1, PCDHB8

Decreased expression (104):
- KRT14 (keratin 14)
- MPC2 (mitochondrial pyruvate carrier 2)
- SUPV3L1 (Suv3 like RNA helicase)
- TNIP1 (TNFAIP3 interacting protein 1)
- GRN (granulin precursor)
- HEATR1 (HEAT repeat containing 1)
- DCAF6 (DDB1 and CUL4 associated factor 6)
- DCK (deoxycytidine kinase)
- PFKM (phosphofructokinase, muscle)
- TUBA4A (tubulin alpha 4a)
- EIF4G1 (eukaryotic translation initiation factor 4 gamma 1)
- LRFN4 (leucine rich repeat and fibronectin type III domain containing 4)
- ACAA1 (acetyl-CoA acyltransferase 1)
- RHCG (Rh family C glycoprotein)
- COTL1 (coactosin like F-actin binding protein 1)
- LRP10 (LDL receptor related protein 10)
- FBXO7 (F-box protein 7)
- GPR137B (G protein-coupled receptor 137B)
- SART1 (spliceosome associated factor 1, recruiter of U4/U6.U5 tri-snRNP)
- GFUS (GDP-L-fucose synthase)
- MDFI (MyoD family inhibitor)
- YY1AP1 (YY1 associated protein 1)
- HSPA1A (heat shock protein family A (Hsp70) member 1A)
- NGRN (neugrin, neurite outgrowth associated)
- UROS (uroporphyrinogen III synthase)
- DRAP1 (DR1 associated protein 1)
- ALG3 (ALG3 alpha-1,3- mannosyltransferase)
- BASP1 (brain abundant membrane attached signal protein 1)
- REEP5 (receptor accessory protein 5)
- SF3B2 (splicing factor 3b subunit 2)
- DNTTIP2 (deoxynucleotidyltransferase terminal interacting protein 2)
- MAEA (macrophage erythroblast attacher, E3 ubiquitin ligase)
- RAB13 (RAB13, member RAS oncogene family)
- TAC4 (tachykinin precursor 4)
- KLK11 (kallikrein related peptidase 11)
- DOHH (deoxyhypusine hydroxylase)
- PCCB (propionyl-CoA carboxylase subunit beta)
- EDC4 (enhancer of mRNA decapping 4)
- CD81 (CD81 molecule)
- ATP6V0B (ATPase H+ transporting V0 subunit b)
- ADIPOR1 (adiponectin receptor 1)
- ALS2CL (ALS2 C-terminal like)
- PRCC (proline rich mitotic checkpoint control factor)
- TSPAN3 (tetraspanin 3)
- C2CD2 (C2 calcium dependent domain containing 2)
- ADIRF (adipogenesis regulatory factor)
- RANGAP1 (Ran GTPase activating protein 1)
- WASF1 (WASP family member 1)
- HAX1 (HCLS1 associated protein X-1)
- RPS6KB2 (ribosomal protein S6 kinase B2)
- RIN1 (Ras and Rab interactor 1)
- FSTL3 (follistatin like 3)
- ESRRA (estrogen related receptor alpha)
- ABCF3 (ATP binding cassette subfamily F member 3)
- SLC4A2 (solute carrier family 4 member 2)
- STN1 (STN1 subunit of CST complex)
- PRKCZ (protein kinase C zeta)
- HYAL2 (hyaluronidase 2)
- CAPN1 (calpain 1)
- UBE2Q1 (ubiquitin conjugating enzyme E2 Q1)
- CCNG2 (cyclin G2)
- IL7R (interleukin 7 receptor)
- SPRR2B (small proline rich protein 2B)
- PIAS3 (protein inhibitor of activated STAT 3)
- S100A2 (S100 calcium binding protein A2)
- DTD1 (D-aminoacyl-tRNA deacylase 1)
- PLCB3 (phospholipase C beta 3)
- PRRC2A (proline rich coiled-coil 2A)
- ENTREP3 (endosomal transmembrane epsin interactor 3)
- ATP6V0C (ATPase H+ transporting V0 subunit c)
- NUP93 (nucleoporin 93)
- HMGCS2 (3-hydroxy-3-methylglutaryl-CoA synthase 2)
- RRAGD (Ras related GTP binding D)
- NUDT1 (nudix hydrolase 1)
- SEPHS2 (selenophosphate synthetase 2)
- NUPR1 (nuclear protein 1, transcriptional regulator)
- SUGCT (succinyl-CoA:glutarate-CoA transferase)
- POLR2H (RNA polymerase II, I and III subunit H)
- TFB2M (transcription factor B2, mitochondrial)
- INF2 (inverted formin 2)
- ATP6V1F (ATPase H+ transporting V1 subunit F)
- TBK1 (TANK binding kinase 1)
- EMD (emerin)
- ADRB2 (adrenoceptor beta 2)
- SLC50A1 (solute carrier family 50 member 1)
- FBRS (fibrosin)
- EFNA4 (ephrin A4)
- TMEM131L (transmembrane 131 like)
- BRMS1L (BRMS1 like transcriptional repressor)
- EXOSC4 (exosome component 4)
- XPO6 (exportin 6)
- INTS5 (integrator complex subunit 5)
- ERBB2 (erb-b2 receptor tyrosine kinase 2)
- PLXNB2 (plexin B2)
- TYK2 (tyrosine kinase 2)
- CD24 (CD24 molecule)
- NCF1 (neutrophil cytosolic factor 1)
- BANK1 (B cell scaffold protein with ankyrin repeats 1)
- PPIP5K2 (diphosphoinositol pentakisphosphate kinase 2)
- CD9 (CD9 molecule)
- COL17A1 (collagen type XVII alpha 1 chain)
- EFNA3 (ephrin A3)
- SORBS3 (sorbin and SH3 domain containing 3)
- RECQL4 (RecQ like helicase 4)
